Gene list: Il-23R Il-22 Serum Amyloid GSE70599 1
Species: Mus musculus
Database: Enrichr library RNAseq Automatic GEO Signatures Mouse
Study: GSE70599
Set type: genes differentially expressed between conditions of a GEO RNA-seq study

Up-regulated or higher (250):
Pim1, Gale, Zfta, Bex3, Capg, Ppp1r16b, Hes6, Rcor2, Ctla4, H4c18, Mapkapk3, Furin, Irf8, Ptgr1, Il17a, Tle1, Tmem176b, Hk1, Ro60, Aopep, Iqgap3, H2-Q7, Rasa3, Pitpnm1, Pdpn,
Il21, Slc1a4, Cul7, Plcb3, Cysltr1, Tspan2, S1pr3, Lrrc45, Ints4, Ptgfrn, Trip10, M1ap, Dennd3, S100a4, Pcyox1, Ccr6, Stat3, Cpd, H2ac25, Vat1, Ppp1cb, Ndrg2, Maf, Chd3, Il17f,
Pik3r5, Tubb2b, Pik3r6, Rpl22l1, Ly75, Stab1, GM20678, Marcksl1, Nos2, Rcan3, Slc4a2, Sestd1, Timp2, Mpzl2, Gem, Thbs3, Anxa4, Tent5a, Rorc, Gcat, Frat2, Ripk3, Pde1a, Socs2, Rnaseh2a,
Rbpj-ps3, Slco4a1, Serpine1, Il1rn, Gm13370, Strip1, Ier3, Maged2, Niban2, Slc8b1, Lyst, Basp1, Rnf19b, Ddr1, Cyth4, Myo1f, Lta, Rps15a-ps5, Ankrd50, Rhoq, Rabac1, Arhgef39, Ric1, Alpk2, Nudcd3,
H2bc3, Eif4enif1, Ccl20, Tmem176a, Lrrfip1, Dgat1, Coxfa4l3, Slc15a3, Chp1, Hagh, Gm44790, Lzts2, Pfkp, Aftph, Sik1, Ctla2a, Tec, Vcl, Txk, Zfp781b, Spats2, Prex1, Mpp2, Itm2c, Nr4a2,
Abca7, Gm20900, Nfil3, Maged1, Aqp3, Crem, Skil, Wnt10b, Slc38a2, Nt5dc2, Vps54, Pbx2, Rbpj, Pik3r2, Pxdc1, Pgm2l1, Jup, Unc93b1, Slc16a3, Bnip3, Pafah1b3, Mvb12a, Lonp1, Ddit4, Ramp1,
P4ha2, Stard8, Slc39a10, Ninj1, Abcg1, Bend4, Htra2, Slc5a3, Prxl2a, Inpp5b, Atp2b4, Sytl3, Hmox2, Olfm2, Shmt2, Arhgef40, Nrarp, Nfxl1, Galm, Avpi1, Phf19, Wdfy2, Marveld1, Egln3, Dhrs1,
Arsa, Cenpb, Ldlrad4, Gpt2, Ctsl, Mllt6, Psph, Ppm1m, Il9, Rabgap1l, Flot1, Fam234a, Susd3, Arrb1, Ptms, Arid5a, Saxo6, Vwa1, Ppp2r3a, Gm10240, Sema4f, Lamc3, Cd24a, Cdkn1b, Zfp629,
Fbxo44, Irs2, Hspa4l, Dnase2a, Gmfb, Tes, Hif1a, Ccr7, Fosl2, Tspan6, Nipal1, Megf8, Fbxo2, Ikzf3, Nt5e, Mxi1, Gls2, H2ac4, Hemk1, Haspin, Dok1, C9orf72, Crat, Mif4gd, Smad3,
Wdr6, Stk38l, Fdxr, Gas2l1, Sumo3, Ppp1r12b, Slc25a10, Gm4609, St8sia1, Sap30, Nbeal1, Pmepa1, Ostf1, Cyth1, Suox, Mgll, Ltb, Igfbp7, Ahr, Treml2, Rab11fip1, Tnk2, Csrnp1, Ehd1, Dusp4

Down-regulated or lower (250):
1810030O07Rik, 9130401M01Rik, Abcb1b, Abcb9, Abtb3, Acsl6, Adsl, Aen, Aga, Agpat5, Akr1c13, Ankrd44, Ap1s3, Aprt, Arhgef3, Arpc5, Arrdc3, Asnsd1, Atg9b, Atp8b4, Atxn1, AW822252, B3gnt2, Bcap29, Bcl2,
Bcl2l1, Bloc1s2, Bola3, Bpnt2, Btbd19, Bzw1, Bzw2, C330018D20Rik, Calcrl, Capzb, Casp1, Casp4, Casp7, Ccnd2, Ccng1, Cd226, Cd274, Cd4, Cd59b, Cd69, Cd70, Cd74, Cd80, Cd84, Cdk5r1,
Cdkn1a, Celf2, Chchd4, Cibar1, Ckmt1, Clec2i, Cmah, Cntrl, Cox15, Cr1l, Crip2, Crlf2, Csgalnact1, Cst7, Cxcr3, Dctd, Ddias, Dennd2d, Dglucy, Dhfr, Dhrs3, Dis3, Dnaaf4, Dnmt3a, Dpp4,
Dpysl2, Dusp2, Dusp6, Egr1, Egr3, Ei24, Eif4g2, Elp1, Epsti1, Erap1, Ercc5, Evi2a, Exoc4, Far1, Fbxw9, Ftl1, Fubp1, Galnt6, Gbp2, Gbp5, Gbp6, Gbp7, Rgs16, Gimap3, Gimap4,
Gimap5, Glipr1, GM10040, Gm10163, Gm10182, Gm10232, GM11168, Gm4735, Gm9797, GM9864, Gng10, Gpr174, Gpr183, Grap, Gtse1, Gvin-ps6, Gvin1, Gvin3, Gvin4, H2aj, Heatr1, Hmgn1, Hmgn2, Ifi27l2a, Ifih1,
Ifit1, Ikbke, Il21r, Impact, Inka2, Inpp4b, Insig1, Ipcef1, Kpna2rt, Lcp2, Lrif1, Lrrc28, Mapre2, Mdfic, Mdm2, Mllt11, Mmd, Mndal, Mtrr, Naa20, Nat10, Ncbp2, Ncoa7, Nefh, Noc3l,
Nol10, Nopchap1, Nras, Nrn1, Oga, Id3, P2rx7, P2ry1, Pard3, Patj, Pdcd1lg2, Pde11a, Pdrg1, Phf11b, Phlda3, Pmaip1, Pno1, Pold2, Ppif, Prkacb, Prrg4, Psrc1, Pten, Ptp4a3, Ptpn7,
Ptprc, Pwp2, Rap2b, Rbms1, Rbmx, Rcsd1, Recql, Rgs12, Rinl, Rnasel, RP23-296K6.1, Rps6ka1, Rrm2, Rxra, Ryk, Samd9l, Sell, Sfpq, Sh3kbp1, Shisa5, Shtn1, Slamf6, Slc16a6, Slc19a2, Slc39a3,
Slx1b, Snx9, Sox5, Speer1f, St14, St3gal1, St6gal1, Stk26, Sulf2, Supt20, Synj2bp, Sytl1, Tap1, Polk, Tespa1, Thrb, Thyn1, Tle3, Tmc6, Tmem154, Tmem167, Tmem229b, Tnfaip8, Tnfrsf14, Tnfrsf21,
Tnfsf4, Tnfsf8, Tnip3, Tomm5, Tomm7, Tprkb, Traf3ip3, Trat1, Triap1, Trib2, Trim30a, Trmt61a, Tsr2, Txnip, Ulbp1, Utp20, Vma22, Wdr11, Wdr77, Xrcc5, Ywhaz, Zc3h12c, Zfp317, Zfp365, Zmat3
